Set: Allyl Alcohol-16 mg/kg in Saline-Rat-Kidney-3d
Species: Rattus norvegicus
Database: Enrichr library DrugMatrix
Set type: genes differentially expressed in rat or human cells and tissues after a compound
Resource: https://ntp.niehs.nih.gov/drugmatrix/

Up-regulated or higher (319):
Aadat, Aard, Abtb2, Acadl, Acp3, Acta2, Acy1, Acyp1, Adhfe1, Adora1, Adora3, Alb, Alg2, Amacr, Amfr, Anp32a, Anpep, Apoa2, Apoe, Aqp7, Arl2bp, Aspa, Aspg, Atp1a3, Atp5f1a,
Atp5f1c, Atp5f1d, Atp5mc1, Atp5mf, Atp6v0b, Atp6v1f, Barhl1, Baz1b, Bdh2, Brd2, Bsg, Btf3, C10h5orf15, C5h1orf174, Ca2, Calb1, Card19, Ccn2, Ccs, Cct2, Cdo1, Cela1, Ces1c, Chchd3, Chd1l,
Chdh, Chpt1, Ciao2a, Cib1, Clta, Cltc, Cndp1, Copb2, Cops9, Cotl1, Cpq, Cryab, Cryz, Csrp1, Cstb, Ctsd, Ctsh, Cxcl12, Cyp1a1, Cyp2e1, Cyp4a8, Dcxr, Decr1, Degs1, Dgkg,
Dhfr, Dio1, Dmgdh, Dnaja2, Dohh, Dpys, Drd5, Dstn, Dusp2, Echs1, Eci3, Egf, Eif3a, Elovl1, Emc3, Epb41l5, Etfb, Ethe1, Ewsr1, Exosc2, Ezr, Fah, Fam20c, Farsb, Fbp1,
Fbxo22, Fbxo9, Fbxw9, Fh, Fmnl1, Fmo1, Fmo3, Folr1, G0s2, Gadd45gip1, Gamt, Gatm, Gbe1, Gc, Gchfr, Gclc, Gclm, Ggh, Glrx3, Gpha2, Grpel1, Gsta2, Gstp1, Hacl1, Hadhb,
Hcfc1r1, Herpud1, Hfe, Higd2a, Hipk2, Hmgb1, Hnmt, Hoga1, Hp, Hpn, Hsd11b2, Hsd17b10, Hspa5, Hspa8, Hypk, Iah1, Ibsp, Il33, Imp3, Isoc2b, Ivd, Kcna2, Kdelr1, Khk, Kiaa1191,
Klf15, Klk1b3, Kmt2b, L3mbtl2, Lactb2, Lage3, Lamb1, Lamtor2, Larp4b, Ldhb, LOC103690178, LOC302085, Lrp2, Lrpprc, Luc7l2, Lypla1, Lyz2, Marf1, Mgat1, Mgp, Mgst1, Mif, Mmp2, Mpp1, Mpst,
Mrpl16, Mrpl32, Mrpl53, Mrps11, Mrps18b, Mrps25, Mrps28, Mrps35, Msrb1, Muc17, Nat8f3, Ncbp1, Ndfip1, Ndufb7, Ndufs2, Ndufs6, Nherf1, Ninj1, Nipsnap1, Nit1, Nit2, Nme2, Nop10, Nptxr, Nr2f2,
Nudt4, Olr1, Oplah, P4hb, Pabir1, Pck1, Pdk2, Perp, Pfdn5, Pgam1, Pgap6, Pgrmc1, Pklr, Plbd2, Plekhb2, Pold4, Polr2i, Popdc2, Ppp1ca, Ppp1cc, Ppp2ca, Ppp2cb, Prdx1, Prlr, Proc,
Prpsap2, Psma2, Psma4, Psmb4, Ptcd3, Pth2r, PTHR1, Pts, Pxmp2, Rab11b, Rab5if, Ran, Rdh16, Retsat, RGD1564906, RGD1565889, Rida, Rnasek, Rpl10, Rpl29, Rpl32, Rpl35a, Rpl39, Rpl6, Rps10,
Rps11, Rps15, Rps17, Rps5, Rps7-ps20, Rps8, Rpsa, Rrp7a, S100b, Samm50, Scoc, Scp2, Serpini2, Setd1a, Slc22a1, Slc22a12, Slc22a18, Slc22a2, Slc22a5, Slc25a10, Slc27a2, Slc6a8, Slc7a12, Slco1a1, Slk,
Smad5, Snrpb, Sod1, Son, Sparc, Srrm2, Srsf11, Sstr2, Stard10, Suclg1, Sult1c2a, Suox, Tacr1, Taldo1, Tff3, Tgoln2, Thnsl2, Timm10, Timm13, Timm21, Tln2, Tmbim6, Tmem126a, Tnfsf12, Tns1,
Tomm20, Tpt1, Trappc6a, Trir, Tuba1b, Uba2, UGT1A6, Umod, Unc5a, Uqcrh, Usp40, Vps29, Vps51, Vps72, Wbp2, Xylb, Ybx1, Zfp354a, Zfp746

Down-regulated or lower (281):
Igfbp5, S100a1, Plpp2, Pyroxd2, Rnpep, Defb1, St3gal6, Hnrnpm, Papss1, Banf1, Ccdc47, Prodh2, Osgin1, Fn3k, Sostdc1, Dnpep, Nrep, Abhd14b, Dusp7, Ctla2a, Bcr, Pop5, Ghdc, Tubb4b, Cops4,
Pfdn1, Snx5, Rela, Pttg1ip, Smpd1, Tceal9, Ndufb5, Sptlc1, Cbfb, Pnrc1, Maf, Rack1, Pccb, Slc17a5, Slc35b3, Rbp1, Shmt2, Itprid2, Atp1b1, Rheb, Akr7a3, Sub1, Grn, S100a16, Prph,
Dnajc15, Snw1, Acsl4, Ube2r2, Hspe1, Rpl10a, Pkig, Irak2, Ndufb11, Rnf128, Pcca, Sephs2, Chmp5, Ostf1, Tspan3, Tmem14c, Col4a5, Sumf2, Mrpl28, Atp6ap2, Rbm8a, Gstt3, Acaa2, Hmga2, Trim35,
Gars1, Osbpl9, Cxxc5, Apcs, Fth1, Tcp1, Uso1, Ankfy1, Acaa1b, Sumo3, C17h6orf62-ps1, Triobp, Klhl8, Etnk1, Atp5po, Slc40a1, Pnp, Atp5mc2, Tmem50a, Tst, Spp2, Tpp1, Odc1, Xpo7, Selenop,
Bmal1, Acads, Tmed7, Cggbp1, Csde1, LOC690109, Adam15, Anxa1, Prkra, Wls, Hao2, Msl2, Rbpms2, Wdr83os, Rhcg, Dapk1, Irf2bpl, Tollip, Fbxo7, Slc12a7, Ptgds, G6pc1, Fahd2a, Slc25a30, Cnot2,
Mrpl15, Bkgd, Plcg1, Psph, Ndufa5, Chst10, Stard7, Ugp2, Acss2, Atp6v1a, Cltrn, Flna, Coprs, Ppp1r1a, Pah, Usp14, C13h1orf116, Trim2, Ephx2, Tmem50b, Usp3, Epcam, Rab17, Cxcl16, Slc31a2,
Lamp1, Cdc42, Hk1, Rtl8a, Glmp, Rpl12, Dnaaf9, Nid2, Gpat4, Rab11fip5, Nme1, Acad8, Sypl1, Bri3, Zfand6, Txnip, Actl6a, Prr3, LOC100912041, Sf3b2, Clpx, Phb2, Selenof, HIST1H4B, Plau,
Mesd, Eif2s1, Copb1, Tjp1, Cisd1, Mal2, Immt, Palm2akap2, Vdac3, Phpt1, Eef1b2, Psmg1, Adss2, Rps19, Ldha, Lrpap1, Slc25a4, Emc10, Mtarc2, Sesn1, Manba, Nlgn2, Zfp469, Polr2g, Sert1,
Inhbe, H1f0, Park7, Nnt, Lmbrd1, Ndufa3, Mrps24, Gabpb1, Tmed9, Eif5, Mdh2, Fxyd2, Vdac2, Rpl23, Itm2c, Eif4g2, Psmb3, Sptbn1, Alas2, Thada, Pxmp4, Psat1, Mtch2, Skap2, Adprs,
Sdhd, Tprg1l, Ddc, Btg2, Tmem256, Copz1, Slc3a1, RGD1561181, Dhrs1, Akr1a1, C18h18orf32, Prp2, Glod5, Bles03, Cnppd1, Tmed10, RGD1565157, Nedd8, Ctnnal1, Atf3, Sdhb, Mrfap1, Gk, Fos, Fbxw5,
S100a4, Bex3, Slc16a1, HIAT1, Npc2, C13h1orf115, Trnt1, Ddit4l, Abcb10, Mavs, Mims1, Atp5mc3, Nudt7, Gadd45a, Isyna1, Dram2, Rps20, Uqcrc2, Tbca, Aldh6a1, Apoo, Adamts1, Txn1, Vps25, Zfx,
Ccng1, Pgk1, Akr1b1, Ndrg1, Tmpo, Rps6
